Silenced gene: RPAIN
Species: Homo sapiens
Database: CM4AI KOLF21J CRISPRi Gene Perturbation Atlas, Harmonizome

Up-regulated genes (287):
ABCC3 ABCC9 ABCG2 ABLIM3 ACKR2 ADGRD1 ADGRD2 ADRB2 AFTPH AGAP2 AIRE AK8 ALKBH3 ALOXE3 ALX1 AMBP ANKRD55 ANKRD62 APOBEC3G ARL14EPL ARPC1B ASCL1 ASMT B3GNT9 BANF2
BCAS1 BEGAIN BRINP3 BST1 BTLA BTNL8 C10orf53 C11orf86 C12orf76 C1GALT1 C1orf115 C9orf43 CACNG2 CAGE1 CALM1 CASS4 CATSPERZ CBX8 CCDC178 CCDC68 CD80 CD8B CDCA4 CDH15 CDH17
CEMP1 CFAP276 CFB CHD5 CHRNB2 CHRNE CIST1 CLDN9 CNTD1 COG3 COL17A1 COL20A1 COL6A5 COX7A1 CPLANE2 CREG2 CSNK2A3 CTF1 CUTA CXCL1 CXCL2 CYP27B1 CYP2A13 DCST1 DHRS7
DKC1 DLX4 DNAH2 DRC5 DSPP ELAVL3 ENO1 ENOPH1 ENPP4 EPCIP EPPIN ERVV-2 EXOC5 F2RL2 F8 FBXO41 FCER1G FGF16 FGF8 FOLR1 GALR2 GAREM2 GBX2 GCNT3 GHITM
GJB3 GJD2 GLIPR1 GLIPR1L2 GNG13 GNG3 GPR149 GPR50 GREM1 GRIK4 GRIN2C GRK2 GRM2 GTF3C6 GZMM H2BC26 H4C11 HLF HNRNPH3 HPGDS HSP90AB1 HTR6 IGIP IL21R IL40
ILDR1 IMPA1 INHBA IRAK4 IRX1 ISL2 ISLR ITGB2 ITK KCND3 KCNJ11 KCNJ9 KCNK7 KLHL33 KLHL34 KLK6 LILRB3 LOC124901449 LOXL4 LRRC24 LRRC74B LRRTM2 LTBR LUZP2 LVRN
LYL1 LYVE1 MAGEH1 MAP1A MC1R MEI1 MEIS1 METTL27 MIPEP MITF MRPL39 MSANTD1 MSMP MST1R MUCL3 MYT1L NDUFAF2 NELL1 NKAPL NKX3-1 NOG NPY2R NR1I3 NSG2 NUFIP2
NXNL1 OR51I2 OR52H1 OR5B2 ORM2 OSBPL6 OSTM1 OTOF P2RY6 PABPC1L2B PANK4 PAPOLB PARP15 PATE2 PCARE PCDHB15 PCDHGA12 PDE1B PDGFRA PEBP4 PEX13 PIWIL3 PLEK PLIN1 PNPLA1
PODNL1 PPP1R37 PRDX2 PRELID3A PRH1-TAS2R14 PRICKLE4 PRRT1B PRSS36 PSMG3 PXT1 RAB23 RALGDS RASA4 RGPD3 RHOJ RPL13A RPS9 RRAD RTL10 SBF1 SCG2 SERF1A SF1 SLC17A8 SLC25A32
SLC28A3 SLC38A8 SLC4A11 SLC51A SLCO2B1 SMTNL2 SPACDR SPATA9 SPATS1 SPI1 SPINK14 SPON2 STAR STING1 STK31 STKLD1 STRIT1 SYCP1 SYNE3 SYNJ1 SYTL3 TAS2R19 TBXA2R TCF24 TENM1
TF TIGD3 TLX3 TMEM184A TMEM225B TMEM272 TNFRSF6B TNK1 TPPP TRIM15 TRIM60 TRPM5 TTLL10 TUFM TWF2 UBA7 UCP1 UGT1A8 UPK1A UPK3BL2 VILL VMO1 VPS52 VSTM1 WDR87
XK YPEL4 ZBBX ZBED6 ZBTB25 ZDHHC11B ZNF514 ZNF575 ZNF667 ZNF804A ZNF98 ZNG1B
